# Temporal Skeletal Myotubes Synchronized GSE109825 1

Organism: Homo sapiens
Source: Enrichr library RNAseq Automatic GEO Signatures Human
Set type: genes differentially expressed between conditions of a GEO RNA-seq study

Up-regulated or higher (250):
ACOT12 ACVR1C ADD1 ADORA1 ADRA1B AFAP1L1 AGBL5 AGO1 AGO4 AHRR AIFM2 ALS2 AMMECR1 AMOTL2 ANKRD52 ANO2 ARFGAP2 ARHGAP19 ARHGEF10 ARNT2 ATP7B AVL9 BBS4 BCAN BCAS1
BCL2L1 BLOC1S1 BNIP3L BRD7 BRI3 C1orf198 C1QTNF2 C2CD3 C8orf34 CACNA1E CACNG1 CAMK2N1 CAP2 CAV3 CCBE1 CCDC141 CCDC51 CD34 CD36 CDC23 CDC42EP3 CDK6 CDV3 CEP112 CH507-42P11.2
CHML CHMP3 CLCN5 CNN3 CNOT11 COL5A2 COQ2 CRADD CRIM1 CRY1 CSRP3 CTNNA2 CYB561D1 CYRIA CYRIB DCLK2 DCTN2 DDB1 DDHD2 DIXDC1 DNAAF9 DNAJB5 DNAJC7 DTD2 DUSP3
DYNLL2 DYNLRB1 EFHD1 EPC2 EPG5 ERC2 EXPH5 EXTL3 FABP3 FAM107B FAM20B FAM222B FHL1 FOLR1 FZD9 GGH GIPC2 GPR37 GUCD1 HDDC2 HDHD2 HJV HSF2BP HSPB3 ILRUN
IRAG1 IRGQ ITGA3 ITGA4 ITGA6 ITGB1BP2 ITPK1 KCNA10 KCNB1 KCND3 KCNE5 KISS1 KRT80 LAD1 LNP1 LRP4 MAL MAPKAP1 MARCKSL1 MBTD1 MED12L MED20 MFAP3L MICB MKX
MMP15 MPI MSRA MSTN MTMR12 MTMR14 MYBL1 MYBPH MYH3 MYL11 MYL2 MYLK MYOF MYOG MYOZ2 NAP1L4 NBR1 NCK2 NDP NDUFS2 NF2 NIPA1 NMT2 NONO NSF
NSFL1C NUAK1 NUP93 OAZ2 OGFRL1 OLFML2A OR7E19P OTUD3 PACSIN3 PAIP2 PANK3 PARD6G PBLD PEG10 PGM5 PHTF1 PIP4K2C PKP4 PLCE1 PLEKHG7 PNMA8A PODXL2 PPME1 PPP1R2 PPP2R1A
PPP6C PRKAG2 PSG1 PSKH1 PTBP3 PTPRQ PTPRR RAB15 RAB5B RAD21 RAD23B RASSF4 RBBP4 RBM20 RBM24 RGS5 RIT1 RNF125 RNF141 RNF38 RNF5 RP11-451F20.1 RTF1 RUBCN SAE1
SARNP SDK1 SEC14L1 SELENOW SGPL1 SHROOM3 SIPA1L2 SKP2 SLAIN2 SMARCE1 SORT1 SRL STAT1 STYK1 SUMO3 SWAP70 TACC2 TBCEL TDRKH TEAD2 TGFB2 TMEM14C TMEM178B TMEM182 TNNC1
TNNC2 TPPP3 TPRG1L TRIM36 TRIM37 TSC22D3 TSPAN17 TTC1 TTC19 TUFT1 UBA3 UBAC2 UBE2E2 UBN1 UCP2 UPRT VGLL3 WNT2B XPNPEP1 XPO4 YPEL1 ZNF280A ZNF280B ZNF474 ZNF699

Down-regulated or lower (250):
A2M, ABCB6, ACTN3, ADAM10, ADAR, ADIPOR1, AFG2B, AGO3, AIDA, ALDH1A1, ANAPC15, ANTXR2, ARB2A, ARCN1, ARHGEF17, ARL10, ARL6, ARX, ATG16L1, ATP5MC2, AZIN2, BAG4, BDKRB1, BEX4, C1GALT1,
C22orf23, CALM1, CAMK2G, CBX1, CCDC3, CCDC6, CFDP1, CH507-9B2.3, CHERP, CLASP1, CLOCK, CMC4, CMIP, CMYA5, CNRIP1, COASY, COPS5, COX16, CRPPA, CTD-2245F17.3, CTDSPL, DAPK1, DCP2, DDI2, DDX19A,
DDX24, DDX3Y, DEDD, DENND6A, DIABLO, DNAAF10, DSCC1, DUSP10, DUSP26, EIF4EBP2, ENTREP3, ESCO1, F2RL1, FAH, FAM168A, FAM20C, FCHSD2, FHIP2A, FICD, FIGN, FRAT2, FSAF1, GALNT7, GFPT2, GLYR1,
GNG7, GPC1, GPR155, GYS1, HDAC1, HIF1AN, HLCS, HSDL1, HYCC2, IGFN1, ILKAP, IP6K3, KAT14, KAT2B, KCTD2, KCTD5, KHNYN, KIF13A, KLHL41, LNX2, LRRFIP2, LSM14B, LSM3, MAGED2, MAP3K11,
MAPK1IP1L, MAPK6, MAPKAPK2, MATCAP1, MDFIC, MED14, MEF2A, METTL16, MEX3C, MFSD2A, MIMS2, MKRN1, MRPS30, MSL2, MSRB1, MTX2, MYCL, MYPOP, NDUFA7, NPC1, NUDT21, NUP214, OXCT1, PAPOLG, PCCB,
PDPK1, PGF, PITPNM3, PKP1, PLA2G12A, PLEKHF2, POLR3A, POLR3G, POPDC1, PPIP5K2, PRDX3, PROCR, PSMA1, PSMD5, PTPN21, QSER1, RAB35, RABGAP1, RBAK, RNMT, ROBO1, RP11-64B16.2, RP11-797H7.1, RP5-966M1.6, RPL7L1,
RPUSD4, RRP1B, RYBP, SAMD8, SAT1, SEC61A1, SELPLG, SENP2, SETD7, SLC22A31, SLC25A44, SLC30A6, SLC8A3, SLC9A6, SLC9B2, SLCO5A1, SMAP1, SPTBN1, STAM, STARD3NL, STX6, SVIL, SYT6, TADA2A, TAF5L,
TAP2, TBX3, TEAD1, TFAM, TFDP1, TGFB1, THY1, TIAM2, TIMM8A, TLE3, TMEM164, TMEM233, TMEM258, TNRC6C, TRMO, TRUB1, TTLL11, TXN2, TXNDC12, UBA6, UBE2QL1, UBE4A, UBR7, UQCR11, USP22,
USP8, UTP14A, VAMP3, VAMP4, VAV2, VCL, VHL, VPS36, VPS45, WDR37, WDR73, WDR83OS, WWC2, YWHAQ, ZBTB4, ZKSCAN2, ZNF12, ZNF138, ZNF160, ZNF180, ZNF182, ZNF189, ZNF229, ZNF23, ZNF234,
ZNF24, ZNF25, ZNF252P, ZNF268, ZNF271P, ZNF28, ZNF320, ZNF41, ZNF468, ZNF470, ZNF480, ZNF525, ZNF585A, ZNF605, ZNF610, ZNF611, ZNF615, ZNF721, ZNF761, ZNF765, ZNF766, ZNF808, ZNF813, ZNF816, ZNF845

Study: GSE109825
